Organism: Homo sapiens
Source: Harmonizome dataset Tahoe Therapeutics Tahoe 100M Perturbation Atlas
Set type: drug perturbation
Association: gene-drug perturbation associations by differential expression of gene following drug perturbation
Measurement: gene expression by RNA-seq

Increased expression (100):
DTNA EEF2 LOC112694756 NDRG1 EPB41L2 RUNX1 EFNA5 TRIO LSAMP FLNA HSPA8 EEF1A1 NUP58 SLC2A3 PBX3 ERO1A ANXA2 CD109 ADAM9 MYH9 PLEC P4HA1 GBE1 ITGB1 HSP90AB1
FMNL2 UBR5 MSN WDR45B FNDC3B UBA6 ZNF292 GPC6 SRRM2 LIMCH1 DYNC1H1 KDM3A MMP12 PICALM IGF2BP2 PTK2 HOOK2 RPL3 GLS2 HNRNPA1 FGFR1 PLOD2 LDHA DYRK1A KIAA1549L
MCL1 PRRC2A PCBP2 TAC4 HELZ HIVEP2 KLF7 PRKCE PPP1R15A RAB8B MYO10 PABPC1 MYO1B WAC PKM NCOR2 ZEB1 MGAT5 POTEF TEAD1 CRIM1 SIPA1L3 AKT3 PPP3CA TPM3
NCKAP1 TSC22D2 RAB6A WDR43 ASPH NBAS EIF4B BIRC6 APLP2 ETS1 CORO1C BNIP3 PTPRJ MED13L MARCHF6 AGAP1 CHD7 PHACTR1 YEATS2 MXI1 RBPJ ATP13A3 CCNY GNPDA1 ELL2

Decreased expression (100):
- GAPDH (glyceraldehyde-3-phosphate dehydrogenase)
- SMURF2 (SMAD specific E3 ubiquitin protein ligase 2)
- VIM (vimentin)
- PTMA (prothymosin alpha)
- TMSB10 (thymosin beta 10)
- VCL (vinculin)
- MT2A (metallothionein 2A)
- TPT1 (tumor protein, translationally-controlled 1)
- NABP1 (nucleic acid binding protein 1)
- FTL (ferritin light chain)
- RPS6 (ribosomal protein S6)
- PTCHD4 (patched domain containing 4)
- INTS6 (integrator complex subunit 6)
- NEDD4L (NEDD4 like E3 ubiquitin protein ligase)
- ANKRD28 (ankyrin repeat domain 28)
- ADAM19 (ADAM metallopeptidase domain 19)
- EXT1 (exostosin glycosyltransferase 1)
- KYNU (kynureninase)
- RIGI (RNA sensor RIG-I)
- EGR1 (early growth response 1)
- PTPRK (protein tyrosine phosphatase receptor type K)
- BRIP1 (BRCA1 interacting DNA helicase 1)
- EIF4G3 (eukaryotic translation initiation factor 4 gamma 3)
- WNT2B (Wnt family member 2B)
- BPTF (bromodomain PHD finger transcription factor)
- ARL6IP1 (ARL6 interacting reticulophagy regulator 1)
- FOXP1 (forkhead box P1)
- SAMD3 (sterile alpha motif domain containing 3)
- RPL12 (ribosomal protein L12)
- PRKG1 (protein kinase cGMP-dependent 1)
- AEBP2 (AE binding protein 2)
- RPLP2 (ribosomal protein lateral stalk subunit P2)
- PCDH11X (protocadherin 11 X-linked)
- RPS24 (ribosomal protein S24)
- RIMS2 (regulating synaptic membrane exocytosis 2)
- ADAMTS6 (ADAM metallopeptidase with thrombospondin type 1 motif 6)
- WASF2 (WASP family member 2)
- SLC38A2 (solute carrier family 38 member 2)
- RPS27A (ribosomal protein S27a)
- RFX8 (regulatory factor X8)
- CALM1 (calmodulin 1)
- MAP4K4 (mitogen-activated protein kinase kinase kinase kinase 4)
- BTG1 (BTG anti-proliferation factor 1)
- PDE4D (phosphodiesterase 4D)
- SASH1 (SAM and SH3 domain containing 1)
- HMGA2 (high mobility group AT-hook 2)
- PMP22 (peripheral myelin protein 22)
- HDAC9 (histone deacetylase 9)
- IFI16 (interferon gamma inducible protein 16)
- MAML2 (mastermind like transcriptional coactivator 2)
- SDCCAG8 (SHH signaling and ciliogenesis regulator SDCCAG8)
- SP100 (SP100 nuclear body protein)
- ZBTB20 (zinc finger and BTB domain containing 20)
- CDK17 (cyclin dependent kinase 17)
- FUS (FUS DNA/RNA binding protein)
- CD44 (CD44 molecule (IN blood group))
- HSPA5 (heat shock protein family A (Hsp70) member 5)
- FMN1 (formin 1)
- RPL36A (ribosomal protein L36a)
- RAB7A (RAB7A, member RAS oncogene family)
- CD163L1 (CD163 molecule like 1)
- RPS8 (ribosomal protein S8)
- RPL5 (ribosomal protein L5)
- GNAS (GNAS complex locus)
- RPL19 (ribosomal protein L19)
- NTM (neurotrimin)
- PPP1R10 (protein phosphatase 1 regulatory subunit 10)
- PCNX4 (pecanex 4)
- SAMD9 (sterile alpha motif domain containing 9)
- ZNF217 (zinc finger protein 217)
- CCNI (cyclin I)
- FER (FER tyrosine kinase)
- LOC102724023 (glutamine amidotransferase class 1 domain containing 3B)
- ETV6 (ETS variant transcription factor 6)
- RPL28 (ribosomal protein L28)
- GFPT2 (glutamine--fructose-6-phosphate transaminase 2)
- ATG7 (autophagy related 7)
- STAT1 (signal transducer and activator of transcription 1)
- RPLP0 (ribosomal protein lateral stalk subunit P0)
- NETO1 (neuropilin and tolloid like 1)
- EIF1 (eukaryotic translation initiation factor 1)
- ITGAV (integrin subunit alpha V)
- RPLP1 (ribosomal protein lateral stalk subunit P1)
- GNB1 (G protein subunit beta 1)
- VMP1 (vacuole membrane protein 1)
- GLMN (glomulin)
- CFAP299 (cilia and flagella associated protein 299)
- YBX3 (Y-box binding protein 3)
- ZC3HAV1 (zinc finger CCCH-type containing, antiviral 1)
- RPL32 (ribosomal protein L32)
- ENKUR (enkurin, TRPC channel interacting protein)
- COMMD10 (COMM domain containing 10)
- RASAL2 (RAS protein activator like 2)
- NSRP1 (nuclear speckle splicing regulatory protein 1)
- HS3ST3A1 (heparan sulfate-glucosamine 3-sulfotransferase 3A1)
- OSMR (oncostatin M receptor)
- ZMYM4 (zinc finger MYM-type containing 4)
- CDK12 (cyclin dependent kinase 12)
- FBXO11 (F-box protein 11)
- CAVIN1 (caveolae associated protein 1)

Gene list: Phenytoin (sodium)_LOX-IMVI
Phenytoin (sodium) perturbation in LOX-IMVI cell line (Tahoe Therapeutics)
